Age-Dependent Decline Tet1-Mediated Hydroxy-Methylation GSE122446 1
Mus musculus, Enrichr library RNAseq Automatic GEO Signatures Mouse

Study: GSE122446
Set type: genes differentially expressed between conditions of a GEO RNA-seq study

Up-regulated or higher (250):
3425401B19Rik, Acaa1a, Acyp2, Adm, Agtr1b, AI413582, Anxa3, Arhgdib, Arsi, Atat1, Atp5if1, Bace2, BC048403, BC049715, Bcam, Bdh2, Boc, Btg1, C4b, Ca13, Cacna1h, Calhm5, Camk2n1, Capn11, Cbs,
Ccdc191, Ccdc28b, Ccdc90b, Ccn2, Ccr5, Cd248, Cd302, Cdh1, Chchd7, Clca4a, Clec11a, Clgn, Clic1, Coch, Col1a1, Col1a2, Col3a1, Col6a1, Col8a2, Cpz, Crabp2, Crispld1, Crtac1, Csrp2, Ctxn3,
Cxcl16, Cyp46a1, Dcn, Ddah2, Ddr2, Deptor, Dpysl3, Dusp26, Dync2h1, Eci1, Ecrg4, Efemp1, Emp1, Emp3, Eno1, Enpep, Nbl1, Ephb6, Eps8l1, Eya2, F3, Fam229b, Fbln1, Fbxo44, Fcgrt,
Fggy, Fibin, Flrt2, Foxc2, Foxd1, FUT10, Fxyd5, Gapdh, Gapdhs, Gjb2, Gjb6, Gm12543, Gm17137, GM20699, Gm3650, Gm6293, Gm9790, Gpc3, Gpr4, Gpx8, Gstm2, Gstt1, H2-K1, H2ac25, H2bc4,
H4c4, Hcar1, Hmga1, Hopx, Hspb8, Id1, Id2, Ifitm2, Igfbp6, Il17rc, Irx5, Islr, Ism1, Itgbl1, Itih2, Itm2a, Jpt1, Kcne4, Kdm6b, Klf2, Klk10, Klk6, Krt19, Lancl1, Lpcat2,
Lrrc38, Lsm4, Lsr, Ly6e, Ly6g6e, Mal2, Mapk1ip1l, Med8, Mfap2, Mgll, Mgp, Mgst3, Misp3, Mocs1, Mov10, Mpzl2, Mrpl57, Msx1, Mtif2, Mtus2, Myt1, Ndrg4, Ninj2, Nkain2, Obsl1,
Odc1, Ogn, Id3, Orc2, Oxsm, Padi2, Pals2, Pcdh7, Pcdhga11, Pcolce, Pde4d, Penk, Perp, Phf14, Pikfyve, Plekhj1, Ccn3, Ppic, Ppp1r3c, Prkag2, Prrx2, Psg23, Ptgdr, Ptges, Pgf,
Ptgis, Ramp2, Rarres1, Rasl11b, Rbp1, Rcan2, Rcn3, Rnf122, Rpl10a, Rpl15-ps3, Rps18, Rps4l, Rps7, Rpsa, Rspo3, Rtraf, S100a10, S100a11, Sbsn, Scarf2, Sdhaf1, Serpinb9, Serpinf1, Sertad1, Shisa3,
Slc16a11, Slc47a1, Slc52a3, Slc5a5, Slc66a1, Slc6a13, Slc9a2, Smoc2, Snhg11, Spint2, Sqor, Ss18l2, Stk25, Stom, Stra6, Tac1, Tbcb, Tcim, Tgfbr2, Tgtp1, Thbd, Thbs1, Timp1, Tm7sf2, Tmem131l,
Tmem163, Tmem176b, Tmem86a, Tmsb15b1, Tnfrsf11b, Tnfrsf1a, Tnni1, Tnxb, Tor4a, Tra2a, Trabd2b, Trappc6a, Trp53i11, Tspan11, Tspan13, Tspan8, Uchl1, Vamp5, Vnn1, Wfdc1, Wnk1, Zfp125, Zfp277, Zfp781a, Zfp991

Down-regulated or lower (250):
A930017M01Rik, A930018M24Rik, Abca2, Abca5, Abca6, Abcc1, Abhd13, Acaa1b, Adam10, Adam17, Adcy5, Adi1, Amd2, Amigo1, Ankib1, Anks1, Arel1, Arhgap31, Arl5a, Atf2, Atxn1l, Avl9, B230219D22Rik, BC035947, Bcor,
Bdkrb2, Bltp3a, Caskin2, Cep170, Cep170b, Chdh, Chmp1b2, Chmp4b, Chst3, Clcn5, Cldn5, Clic5, Clock, Cnot1, Cnot12, Cpsf6, Crebl2, Cstf2, Ctdsp2-ps, Cttnbp2nl, Dcaf1, Dcun1d4, Dlg2, Dlk2, Dnajc16,
Dnajc6, Dock1, Dtx4, Edem3, Eif2ak3, Eif5a2, Elmod2, Eno1b, Eno2, Eps15, Erbb3, Erbb4, Erbin, Erlec1, Ern1, Fam117b, Fam91a1, Fbxo38, Fcho1, Fgf1, Fndc10l, Folh1, Foxj2, Galnt10, Galnt7,
Glo1-ps, Gm10182, Gm10476, Gm10557, Gm10709, Gm12222, Gm12663, Gm12892, Gm13394, Gm13841, Gm15784, Gm15801, Gm16439, Gm17936, Gm20472, Gm28036, Gm44245, Gm4735, Gm5855, Gm6206, Gm6594, Gm7293, Gm7336, Gm8210, Gm8783,
GM9864, Gm9938, Gpam, Gpi-ps, Gpr75, Gstcd, H2-Q2, H2-T5, H2bc12, H2bc13, Hddc3, Hif1a, Hif1an, Hipk3, Hmga1b, Hspa4, Hspg2, Hunk, Icmt, Il17rb, Ipmk, Ipo9, Itgb8, Kcnj10, Kif13b,
Klc3, Leprotl1, Lin7c, Lratd2, Lrrc66, Luzp2, Man2a2, Man2b1, Map3k13, Pcm1, Mdc1, Megf10, Mon1b, Mrpl48-ps, Msl2, Mtmr10, Mtmr3, Nacc1, Nbas, Nbr1, Ndrg2, Nek7, Neo1, Neto2, Nfatc3,
Nr2c2, Nsg1, Opa1, Pakap, Pam, Pank3, Pcdhb20, Pcdhga4, Pcdhga6, Pcdhgb8, Pdzd8, Pfkl, Plppr5, Pls3, Ppp1r13b, Prag1, Prkci, Ptch1, Ptprk, Pxdn, Tns1, Rab43, Ranbp2, Rbl2, Rassf4,
Rmnd5a, Rnf144a, Rnf24, Rnps1-ps, RP23-179K7.3, Rpl14-ps1, Rpl15-ps2, Rpl15-ps6, Rpl34-ps1, Rps18-ps5, Rps18-ps6, Rps2-ps10, Rpsa-ps10, Rtraf-ps, Rufy4, Rwdd3, Samd8, Sema3d, Sema6d, Slc30a2, Slc30a7, Slc39a9, Slc5a3, Slf2, Smad3,
Smad5, Smim13, Smoc1, Snx19, Socs4, Stag2, Stard4, Stk10, Stk4, Suclg2, Suco, Tacc1, Tbc1d30, Tbc1d5, Tex2, Tgfbr1, Tgfbrap1, Thrap3, Thsd1, Tjp1, Tjp2, Tln1, Tmed8, Tmem106b, Tmx4,
Tnks, Tnn, Tox3, Traf6, Ube4a, Uhmk1, Usp47, Vezf1, Vmn1r65, Vps33a, Wdfy1, Zbtb41, Zdhhc2, Zfp319, Zfp334, Zfp39, Zfp526, Zfp654, Zfp658, Zfp933, Zfp993, Zkscan1, Zkscan8, Zrsr2-ps1, Zyg11b
